Organism: Homo sapiens
Source: Harmonizome dataset LINCS L1000 CMAP CRISPR Knockout Consensus Signatures
Set type: gene perturbation
Association: gene-gene associations by differential expression of gene A following perturbation of gene B
Measurement: gene expression by L1000 assay

Increased expression (249):
MAP7, TFF1, KRT7, AKR1C3, TACSTD2, TM4SF1, DKK1, IFIT1, PERP, LGALS13, ANXA3, OXTR, TIMM22, S100P, GLOD4, MAP3K5, CD36, TRIM29, NEBL, TPD52L1, DHRS2, TM9SF3, BASP1, SGK1, PDZK1,
CDS1, PHACTR2, PSCA, VLDLR, PAK1, ABLIM1, ACSL1, LYZ, ADAMTS5, MGLL, POR, MFAP5, BHLHE41, PTPRN2, VNN1, PPARG, GRIA2, PLXNC1, NTS, CYBA, LASP1, TUFT1, ACKR3, CPD, F2RL1,
GALNT3, KYNU, ANXA1, RAB11FIP1, STK10, HMGCS2, NEFH, PTBP3, CPVL, IFI44L, PBX3, CEMIP, CHGB, SORL1, PPM1H, GSTM3, KCNJ15, ARCN1, IFRD2, MANSC1, REEP1, PROM1, NAV3, TLR4, SLC2A10,
PFKP, DSP, QDPR, DAB2, SPATS2L, ALDH1A1, KCNJ16, MYOF, BICC1, ME1, L1CAM, MEIS1, SLC7A11, FABP4, COBL, EPCAM, ACAA1, AKR7A2, CDR2L, AZGP1, DNAJC12, S100A8, AFF1, SLC15A2, KRT18,
FHL1, CX3CR1, CLGN, FRAT2, FKBP14, ALCAM, BCAS1, GOLGA8A, MYBPC1, MFSD6, ERMP1, EHBP1, NQO1, SERPINE2, TRIP13, SLC22A4, B3GALNT1, GALNT7, GCLM, TNFSF10, ZDHHC6, TCN1, MX1, DCN, HOMER1,
DACH1, HERC6, MX2, MAGEA12, DRC9, FXYD3, PTGER4, FMO1, KAZN, SNRPB, ID1, DKK2, SH3BP4, CYBRD1, SOSTDC1, PRPF4, IFIT3, MS4A6A, FBP1, FLNB, ALDH18A1, MARCKS, YIPF5, LMCD1, SELENOP,
LRP2, GNAS, GATM, WNT5A, GOLT1B, MS4A4A, TJP2, CD164, MORC4, CSRP2, CLTB, KDELR3, IFI44, DNAJC6, MB, EMX2, ESRP1, CD59, HEY1, CREB3L1, IMPA2, MUC5AC, CCN2, LXN, KRT23,
TMEM176B, HSD17B2, OAS2, MED23, B3GNT2, GRAMD2B, ALG8, CLIC3, TWIST1, ANOS1, SLC7A6, ADAM12, MARCHF7, F5, WWC1, WIF1, SLC38A1, LEPR, ATP6AP1, PAWR, KLF4, KARS1, CXCL5, SH3GL2, ZSCAN31,
BAZ2B, PLCB4, GAPDH, GASK1B, AAMDC, GCA, JUNB, TENT5A, SLC4A4, KRT8, TRPM3, PDK4, MLF1, CORO1C, RNFT1, YIF1A, SCAMP1, MAGEA3, LOC105375355, PHKA1, MNDA, IRAK1, LMO2, FAM107A, PODXL,
VCAN, RPS6KA1, UCP2, NXN, TNNC1, TRIM16, CLU, FBN2, SELL, HLA-F, TRPS1, TBC1D30, AQP3, MGST2, DOCK9, EGFL6, BTF3P11, TFF2, SERPINB5, KLK6, H2AC25, ACADVL, EPB41L3, SRPX

Decreased expression (249):
CHP1, MMP9, POU2AF1, PTK2, NVL, DNMT3A, JCHAIN, LSM5, CNN3, TPSAB1, RNF167, VEGFA, SIRT3, FRZB, CXCL13, CD9, CD79A, IGFBP2, HNRNPL, PRKCB, ADH1B, CHKB, FGB, ZBTB16, HP,
SERPINF1, IPO13, GEM, CST7, BCHE, ENC1, PARM1, CEACAM6, SH3BGRL, CD19, SPINK1, MZB1, H1-0, PDIA3, CCND2, FGG, MS4A1, HLA-DQA1, CD81, LMO3, CD27, RAMP1, RAP2A, REG1A, COL2A1,
CSRP1, PLN, SELENBP1, ORM1, CNIH4, SPON2, ZFP36L1, DEGS1, ARSL, TPST2, FN1, CAV1, TRIB2, LCN2, ANKRD11, RNASE1, DEFA4, COL9A2, GSPT2, OLFM4, NFIC, GZMA, FGA, ST6GAL1, MICAL2,
CA12, BRD4, ITGA8, LEFTY1, CP, LPAR6, CRELD2, AIM2, PRELP, TNFRSF17, MAOA, VAMP1, IGLL1, NUTF2, TENT5C, C1orf54, CDC20, COCH, EYA1, PAX5, C4BPA, APOBEC3G, SERPINB9, PDE9A, NFAT5,
CRLF1, BPHL, PTGDS, GZMK, SPINK5, CD8A, CDC42, MMP14, CPA3, KRT1, TCL1B, TSPAN7, UGT2B17, ID3, TFPI2, GABBR1, GNG7, C1S, PIM2, PLAAT4, KLF13, ENO2, AMDHD2, WSB1, E2F2,
PDIA4, NRGN, FOXO1, CLEC5A, PENK, FAM3C, ARG1, PPP1R1A, NEIL1, PIGR, A2M, LPP, RASL12, ENAH, HSD11B2, NUCKS1, PRODH, ACAN, GPNMB, XIC, PDPK1, SLC4A1, GDF3, IARS2, IDO1,
HCFC1R1, DENND1B, EFEMP1, CTSK, NDUFA6, RGL1, CDSN, PPP1R16B, TRAF5, MT1E, SERPINA4, FASN, TCL1A, DDN, MS4A12, BPI, CHD4, KMO, CRABP1, TIPRL, EPX, IKBKE, PKP1, RBM34, MALL,
AHCYL2, EPS8, CCL5, MMP11, VPREB3, PLAU, CLEC2B, RIMS3, C1R, PGGHG, H1-4, NARF, NOTCH3, BTK, PTK2B, PAEP, EIF2S3, ZNF580, IFITM1, CLC, SPEG, SMG7, FBXO28, PTP4A3, SDF2L1,
TSNAX, FGL1, NELL2, SLC24A3, CLMN, CFTR, LSM12, RORA, COL6A2, MPC2, TMEM87A, KCNQ2, STAG3, PPP1R14D, XCL1, PRKAR2B, ADORA2B, KDM5A, KRT15, FABP5, TSPOAP1, PTMS, C14orf132, CAPN2, LYN,
PLS3, HLA-DOB, NLRP2, MINK1, CXCL9, RUBCNL, SYBU, SIKE1, MGRN1, CPNE7, ZG16, RAD23B, MT1G, SLAMF7, PEX6, MMP13, NRN1, UCHL1, CYP1A1, RAP2C, LTB, NCF1C, AMIGO2, MS4A3

Gene set: VPS35
vacuolar protein sorting 35 homolog (S. cerevisiae). This gene belongs to a group of vacuolar protein sorting (VPS) genes. The encoded protein is a component of a large multimeric complex, termed the retromer complex, involved in retrograde transport of proteins from endosomes to the trans-Golgi network. The close structural similarity between the yeast and human proteins that make up this complex suggests a similarity in function. Expression studies in yeast and mammalian cells indicate that this protein interacts directly with VPS35, which serves as the core of the retromer complex. [provided by RefSeq, Jul 2008] (NCBI Entrez Gene Database, 55737)
Link: https://ncbi.nlm.nih.gov/gene/55737
